# DNMT1 KO MOUSE GSE31626 CREEDSID GENE 1236

Organism: Mus musculus
Source: Enrichr library TF Perturbations Followed by Expression
Set type: genes differentially expressed after knockdown, knockout, mutation or overexpression of the named gene
Resource: http://www.ncbi.nlm.nih.gov/geo/

Up-regulated or higher (192):
Gng12 Rpl28 Ogt Ints6l Hsp90ab1 Mycn Rnf130 Rhob Lmo2 Rpl34 Cited2 Rps7 Rbbp6 Srsf5 Ripor2 Pabpc1 Sgk1 Rnf44 Slc2a9 Smim14 Nsd1 Ccnl1 Tmprss3 Ddit4 Scrg1
Rps10 Rack1 Brd4 Adgrg3 Fmnl1 Cnn3 Dhrs7 Rps15a Zfp36 Hmgb3 Ubc Rplp2 Id2 Cd300lf Eef2 Csde1 Litaf Marchf7 Gda Rpl9 Amd1 Dnmt3a Fyb1 Snhg8 Ash2l
Asprv1 Lyst Med15 Cd33 Elk3 Sf1 Adrb2 Baz2b Vmp1 Ctsl Rnf111 Thrap3 Gsr S100a6 Tdg H3f3b Eef1g Rps11 Arhgap9 Sat1 Rps2 Bst1 Gdi1 Sinhcaf Emid1
Prpf39 Was Ddx3x Rpl4 Hhex Rps25 Rps3 Serinc3 Chst15 Satb1 Dhx9 Brd1 Ccnd2 Fth1 Slc44a1 Itga4 Eef1b2 Cmtm7 Fbxo22 Rpl5 Ifitm2 Ikzf2 Rpl3 Fpr1 Il16
Rpl39 Mmp8 Rbm26 Arglu1 Clec4d Zfand5 Samsn1 Ddx5 Rpl7 Ubald2 Mettl23 Rbm5 Uba52 Dusp6 Il18rap Lcp1 Asnsd1 Lcn2 Malat1 Wasf2 Rplp0 Srsf6 Kifap3 Col19a1 Pisd
Rps23 Rps5 Erbin Klhl24 Tecr Erh Mmp9 Rpl10 Il17ra Ift57 Mast3 Cirbp Zfp36l2 Ramp1 Clk1 Igf2bp3 Vamp8 Snord47 Rplp1 Flt3 Il12a Akap10 Hmgxb4 Txnip Hes6
Zfr B2m Ddx6 Ier3 Prdx2 Rps24 Furin Fnbp4 Midn Eif5 Eif4a2 Rps12 Psme1 Appl2 Rps26 Rnf38 Cpsf7 Gdpd3 Cdk6 Atp1b3 Btg1 Rpl10a Dhrs3 Stk17b Mef2c
Elf4 Rps4x Gas5 Glul Ccnd1 Psma5 Xist Trps1 Tmem243 Tcf4 Il1r2 Mtm1 Tug1 Nfil3 Rpl11 Ivns1abp Psmb9

Down-regulated or lower (325):
Fen1, Hnrnpa3, Uba1, Cotl1, Cnn2, Cyba, Dnmt1, Uba5, Rbx1, Ndufb7, H3c2, Ldha, Ckap4, Chfr, Prg2, Nudt1, S1pr4, Ndufa5, Chchd1, Lgals1, Mcm7, Mfhas1, Anapc15, Tnfaip2, H2az2,
Smdt1, Rnaseh2c, Rpn1, Mlec, Hmgb2, Atp6v1e1, Vill, Selplg, Thap11, Lpl, Esyt1, Sem1, Hp, Rac2, SIGLEC5, Hexa, Cd48, Hat1, Ptgr1, Nucb2, Stmn1, Olfm1, Tuba4a, Manf, Aprt,
Dek, Lrwd1, Mien1, Edf1, Appl1, Cebpd, Prtn3, Tmsb4x, E2f8, Crlf2, Fpr2, Mpnd, C3, Prdx5, Ms4a3, Khk, Blmh, Fdx1, Hnmt, Creld2, Aldh9a1, Lamtor2, Rgs10, Cd177, Asf1b,
Psmc3, Zeb2, Polr2g, GPR89B, Pglyrp1, Vat1, Camp, Mpc2, Fcer1g, Ywhae, Cd24a, F10, Vkorc1, Use1, Tkt, Mad2l1, Lst1, Sec61g, Adgre1, Nucb1, Grn, Syce2, Alyref, Xpnpep1, Pet100,
Etfb, Lgals3, Lypla2, Upb1, Ndufv3, Snrpg, Ifi209, Padi2, Pfdn6, Ndufa13, Aldh2, Taldo1, Cldn15, Ddx39a, Tom1, Irf8, Abracl, Itgb7, Ncam1, Elovl5, Birc5, Siva1, Dnajb11, Tacc3, H2bc13,
Ctsh, Mcm5, Hdac2, Pgd, Rps27a, Cdc6, Mcm4, Mrpl12, Lima1, Aurka, Rbbp7, Atp6v0e, Pgk1, Ranbp1, Mrpl39, Nap1l4, Cd163, Papss2, Polr2l, Slpi, Tfec, Fam107b, Pcbp1, Chchd2, Tmed3,
Pcna, Cenpa, Eif3d, Mcm6, Nkg7, Nup210, Prdx1, Tuba1a, Ostf1, Mgst2, Ap2m1, Top2a, Nsmce1, Adgrl4, Tpi1, Ran, Prkcb, Chmp5, H2ax, Dbi, Senp3, Cst3, Serf2, Cks1b, Ywhah,
Coprs, Frg1, Prg3, Krtcap2, Vma22, Tomm6, Dio2, Rbmxl1, Arap3, Sod1, Ttc13, Hexb, Acot8, Nup107, Tpm4, Gng10, Serpine2, Sh3bgrl3, Ung, Hk2, Ndufb3, Prelid3b, Tagln2, Selenot, Dram1,
Ccnb2, Plin2, S100a9, Incenp, Tuba1b, Actg1, B4galt6, Nme2, Ndufa1, Ndufc1, Csgalnact2, H1f4, Flot2, H2az1, Lig1, Dstn, Calr, Prom1, Retreg2, Gins1, Cxcr4, Rrm2, Mpo, Ampd2, Dnajc9,
Atp5pf, H4c3, Psmd13, Hsph1, Phf5a, Tmsb10, Tubb2a, Lilrb4a, Cox6b1, Med21, Atp5f1d, Aldoa, Ndufa2, Scp2, Rasl11b, Kdelr2, Tmbim6, S100a10, Rps6ka1, Gfi1, Ccna2, Tnfsf13, Cetn3, Micos10, Atp5pd,
Ifi30, Vim, Znhit1, Chmp2a, Aip, Emc10, Gatm, Ctsc, Sgpp1, Rfc2, Smpdl3a, Hspa2, Acot7, Trappc2l, Crip1, Atp6ap2, Rexo2, Dynll1, Atp6v1a, Ppp2r5a, Hsdl2, Ctsg, Rpia, Csf1r, Cops9,
Hnrnpul2, Fkbp2, Emp3, Cfp, Rnf123, Nptn, Myl6, Clec7a, Rfwd3, Rrm1, Slbp, Mical1, Psmb10, Atp5mc3, Mtmr9, Elane, Lrg1, Cebpb, Hvcn1, Syne1, Nup93, Tmem109, Spn, M6pr, Mki67,
Hnrnpm, Sun2, Gpx3, Prr13, Ipo7, Pygl, Pfn1, Igsf6, Ezh2, Gmnn, S100a8, Rflnb, Sdhb, Csrp1, Cndp2, Twf2, Tmco1, C1galt1c1, Atp5f1e, Eef1d, Acyp1, Spcs3, Cox5a, Ada, Ldhb

Study: GSE31626
